Organism: Mus musculus
Source: Enrichr library RNAseq Automatic GEO Signatures Mouse
Set type: genes differentially expressed between conditions of a GEO RNA-seq study

Up-regulated or higher (249):
Aacs, Abat, Abhd2, Acly, Actg-ps1, Adcy7, Adgrg1, Adgrl1, Aen, Ahcy, Ak1, Aldh1a3, Anxa11, Aqp5, Arg2, Arl15, Atp1b1, Atp6v0a4, Atp6v1b1, Basp1, Bgn, Bhlhe40, Bhlhe41, Cab39, Cacna1g,
Ccdc88a, Cd44, Cdkn1a, Ceacam19, Cebpb, Chi3l1, Cish, Clcf1, Cldn2, Clip1, Cltb, Cnn3, Cnot2, Col14a1, Col27a1, Cpeb2, Cpxm1, Cux1, Cx3cl1, Cxxc4, Cygb, Cyp27b1, D930048N14Rik, Dapk1, Dbn1,
Dhcr24, Dio2, Dlx1, Dot1l, Dsg1b, Edn2, Egr3, Endou, Eno1, Eno1b, Ezr, F3, Fam163b, Fam43a, Fbxw7, Fgf2, Fgfbp1, Foxi3, Foxo6, Frat2, Frmd4a, Fzd10, Gab1, Gadd45a, Gadd45b,
Garem1, Gas7, Gask1b, Gja1, Gjb2, Gjb6, Glt28d2, Gm10401, Gm12669, Gm14434, Gm15770, Gm20479, Gm21596, Gm26920, Gm38392, Gm8399, Gpcpd1, Gpr153, Grb14, Gsdma, Gsdma3, Hacd3, Hk2, Homer2, Hsd11b2,
Id4, Ier5, Inhbb, Isg15, Itpk1, Kazn, Khdrbs3, Klk5, Klk7, Klk8, Kpna2, Krt17, Lamb1, Lap3, Lbh, Lipg, Lratd1, Lrrc4, Lrrc8b, Lsm12, Ly6g6c, Lypd3, Mafb, Map3k5, Marcksl1,
Mark1, Mex3a, Mfap2, Mgat5, Msi1, Msmo1, mt-Atp6, Mtmr7, Mtss1, Mybph, Myo1b, N4bp3, Nck2, Nckap5l, Nectin4, Nrep, Nrp2, Nsg1, Ntn1, Pam16l, Pcdh1, Pcyt2, Pdlim7, Pdzrn3, Peli1,
Pik3r3, Pim1, Pitpnc1, Pitpnm3, Pak1, Pla2g2d, Pla2g7, Plekhg1, Plet1, Plk2, Pmepa1, Pmvk, Ppfia1, Ppp1r15a, Ppp1r3b, Prdm1, Procr, Prss53, Ptch2, Ptges, Ptgfrn, Ptpn12, Pwwp3b, Rab11a, Rab27b,
Rabgap1l, Ralgds, Rara, Rasgef1b, Rcor2, Rerg, Rgma, Rgs14, Rgs2, Rnf122, Zfp36, Rnf157, Samd4, Sbsn, Scd2, Scrn2, Scube3, Septin11, Septin5, Serpinb2, Sh2d5, Shb, Shroom3, Slc22a23, Slc30a1,
Slc4a11, Slc5a1, Slc5a8, Slc60a1, Slc6a14, Slc7a11, Slc7a5, Smim3, Smox, Snhg16, Acat2, Socs2, Socs3, Sorcs2, Sox13, Sox4, Sox5, Spata13, Sprr1a, Srms, St3gal5, Sult2b1, Tacstd2, Tanc2, Tbc1d4,
Tecr, Tfap2a, Tiparp, Tjp2, Tle3, Tm4sf1, Tmcc3, Tmem254, Tmt1a3, Tnf, Trib2, Trim47, Trp53inp2, Tsc22d1, Ttyh3, Uba5, Ubb, Wfdc18, Wnt5a, Xaf1, Zfp57, Zfp703, Zfp710, Zfp750

Down-regulated or lower (250):
Sh2d7, Camk1, Sdk1, Agtrap, Adgrg6, Gm12481, Eid1, Arsg, Cul9, Gm15801, Prss23, Scube2, Top3a, BC067074, Cacnb2, Tacr1, Fzd9, Hip1, Spata31f1b, Lgals3bp, Cadm3, Hexb, St6galnac2, Tns3, Serping1,
Cc2d2a, Oas1c, Zfp39, Krt2, Vwa8, Siae, Ccn2, Retreg1, Tnfrsf11b, Fam124a, Aox1, Zrsr2-ps1, Gdf10, Itga3, Peli2, Arsa, Rsph4a, Gm7993, Cyp2b27-ps, Cyp2j9, Mxd4, P3h2, Abi3bp, Gm8783, Zfp503,
Vill, Gabre, Mpv17, P3h4, H6pd, Gfra1, Kctd12b, Nrn1, Usp2, Tgm5, Fkbp10, Decr1, Nfkbie, Echdc3, Ccpg1, Traf1, Letmd1, Rnf213, Ptgfr, Rab11fip4, Clmn, Scara3, Gm14325, Cyp4v3, Rab3il1,
Il20rb, Cib2, Abca5, Slfn9, Col8a2, Dock11, Cutal, Hexa, Senp3, Arhgap4, Ogdhl, Vwa5a, Zer1, Cyp2j6, Nceh1, Krt222, RP23-313J14.7, Rpl34, Cyp2d22, Ago4, Cpt1a, Cyp1b1, Mmp2, Sp140, Dhdh,
Cd34, Gm8730, Gm10288, Bkgd, Hsd17b11, 1600014C10Rik, Dst, Rufy4, Abhd4, Cyp4f13, Nxpe4, Gpr162, Gm14176, Ezh1, Tns1, Phactr2, Rpl22l1, Pptc7, Txndc16, Hdgfl3, Triqk, Adgra3, Hspb8, Pld2, Slc26a8,
Ptpre, Atp6-ps, Arhgap26, Zfp182, Angel1, Parp12, Gm5537, Klhl3, Ubb-ps, Scpep1, Slc38a9, Rbl2, Auh, Adh7, Rsad1, Pcolce2, Lrrc61, Col1a2, Ggt7, Col4a3, Ctdsp2, Cd47, Fcgbp, Rnaset2a, Agbl3,
Ppfibp2, Tbcel, Kidins220, Pm20d1, Nt5e, Mitf, Slc41a3, Tmem254, Dnah1, Podn, Exd1, Rtn4rl1, Fam171b, Zkscan7, Atp6v0c-ps2, Insr, Itga4, Gm10241, Tgfbi, Rhpn2, Man2b2, Tmtc1, Gm14322, Pygl, Slfn10,
Fmo5, Hnmt, Gm13241, Zfp287, Gm26566, Mov10, Fry, Spata31f1c, Tbc1d8, Trim17, Chad, Plpp1, Slc35a5, Alkbh5, Fundc2, Ednra, Rab36, Glb1l2, Parp8, Ltbp2, Ramp3, Slc12a6, Gm4875, Odc1, Fxyd6,
Rps12, Pdgfra, Palm, Hmcn1, Sgk3, Slc22a22, Eva1c, Lrrn3, Ctbs, Cldn8, Serpinb6a, Ppp1r2-ps4, Vps26c, Prlr, Col4a4, Myo1h, Khnyn, Spry1, Tmem176b, Zswim9, Nptx1, Dll1, Grik3, Skint10, Zmynd15,
C1qtnf1, Reck, Lrrc31, Cited2, Use1, Pbxip1, Serpinb10, Akap7, Gm8113, Ddhd2, Mapt, Axin2, Impact, Rpl10-ps1, Prickle2, Cnst, Vsig10, Atg13, Slc2a13, Sesn1, Trim12c, Fzd3, Arhgef25, Acsbg1, Gulo

Gene list: Α3Β1-Dependent Bulge Dmba Tpa-Mediated GSE135983 1
Study: GSE135983
